# CPC013 MCF7 6H-s1053-10.0

Organism: Homo sapiens
Source: Enrichr library LINCS L1000 Chem Pert
Set type: genes differentially expressed after treatment with a drug or compound
Resource: https://clue.io/

Up-regulated or higher (87):
- DYNC1LI2 (dynein cytoplasmic 1 light intermediate chain 2)
- BBC3 (BCL2 binding component 3)
- RASGRF1 (Ras protein specific guanine nucleotide releasing factor 1)
- PLS1 (plastin 1)
- ADCYAP1 (adenylate cyclase activating polypeptide 1)
- SNHG20 (small nucleolar RNA host gene 20)
- ATAD2 (ATPase family AAA domain containing 2)
- ARHGAP33 (Rho GTPase activating protein 33)
- IGF2R (insulin like growth factor 2 receptor)
- NR0B1 (nuclear receptor subfamily 0 group B member 1)
- COX7A2 (cytochrome c oxidase subunit 7A2)
- CDC14B (cell division cycle 14B)
- EDA (ectodysplasin A)
- TBC1D1 (TBC1 domain family member 1)
- HBB (hemoglobin subunit beta)
- CTTN (cortactin)
- PRKG1 (protein kinase cGMP-dependent 1)
- ITGA7 (integrin subunit alpha 7)
- AHCYL2 (adenosylhomocysteinase like 2)
- AKAP13 (A-kinase anchoring protein 13)
- FBXO11 (F-box protein 11)
- ID4 (inhibitor of DNA binding 4)
- ID3 (inhibitor of DNA binding 3)
- EIF1AX (eukaryotic translation initiation factor 1A X-linked)
- EIF2B3 (eukaryotic translation initiation factor 2B subunit gamma)
- ADK (adenosine kinase)
- CEP85 (centrosomal protein 85)
- P4HA2 (prolyl 4-hydroxylase subunit alpha 2)
- APAF1 (apoptotic peptidase activating factor 1)
- ITGB1BP2 (integrin subunit beta 1 binding protein 2)
- MKNK1 (MAPK interacting serine/threonine kinase 1)
- KAT8 (lysine acetyltransferase 8)
- ZNF407 (zinc finger protein 407)
- DPM2 (dolichyl-phosphate mannosyltransferase subunit 2, regulatory)
- SNX6 (sorting nexin 6)
- KIFC3 (kinesin family member C3)
- ATP2B1 (ATPase plasma membrane Ca2+ transporting 1)
- ZNF132 (zinc finger protein 132)
- DPM3 (dolichyl-phosphate mannosyltransferase subunit 3, regulatory)
- ALG8 (ALG8 alpha-1,3-glucosyltransferase)
- NOL3 (nucleolar protein 3)
- IGF1R (insulin like growth factor 1 receptor)
- AURKA (aurora kinase A)
- ULK2 (unc-51 like autophagy activating kinase 2)
- ABCF2 (ATP binding cassette subfamily F member 2)
- CHKB (choline kinase beta)
- FAM50A (family with sequence similarity 50 member A)
- IMPG1 (interphotoreceptor matrix proteoglycan 1)
- CCDC144A (coiled-coil domain containing 144A)
- PPIG (peptidylprolyl isomerase G)
- NTRK1 (neurotrophic receptor tyrosine kinase 1)
- NRCAM (neuronal cell adhesion molecule)
- CFH (complement factor H)
- IGFBP1 (insulin like growth factor binding protein 1)
- CALCRL (calcitonin receptor like receptor)
- KRT31 (keratin 31)
- ALPG (alkaline phosphatase, germ cell)
- CCNA2 (cyclin A2)
- SPAG7 (sperm associated antigen 7)
- ARID4B (AT-rich interaction domain 4B)
- NR2E3 (nuclear receptor subfamily 2 group E member 3)
- ODR4 (odr-4 GPCR localization factor homolog)
- CHL1 (cell adhesion molecule L1 like)
- FUBP1 (far upstream element binding protein 1)
- CCND2 (cyclin D2)
- ACSBG1 (acyl-CoA synthetase bubblegum family member 1)
- RBM6 (RNA binding motif protein 6)
- CARMIL1 (capping protein regulator and myosin 1 linker 1)
- TM4SF1 (transmembrane 4 L six family member 1)
- GFAP (glial fibrillary acidic protein)
- ETF1 (eukaryotic translation termination factor 1)
- ABCC4 (ATP binding cassette subfamily C member 4 (PEL blood group))
- AK2 (adenylate kinase 2)
- TCP11L1 (t-complex 11 like 1)
- ARHGAP35 (Rho GTPase activating protein 35)
- CCDC30 (coiled-coil domain containing 30)
- GYG2 (glycogenin 2)
- ABCC6 (ATP binding cassette subfamily C member 6)
- AGRN (agrin)
- DNAJA2 (DnaJ heat shock protein family (Hsp40) member A2)
- LAMP2 (lysosome associated membrane protein 2)
- EPM2A (EPM2A glucan phosphatase, laforin)
- ATN1 (atrophin 1)
- C6orf47 (chromosome 6 open reading frame 47)
- NR0B2 (nuclear receptor subfamily 0 group B member 2)
- GPRASP3 (G protein-coupled receptor associated sorting protein family member 3)
- PRPF18 (pre-mRNA processing factor 18)

Down-regulated or lower (36):
ADAM20, AIM2, ARHGAP25, ASB4, ASXL2, B3GNT1, BGN, BHLHE40, BHMT2, CAPG, CAPZA2, CCHCR1, CD3G, DOC2B, DPP6, EED, ENDOU, EPB41L1, FCER1G, HEBP1, HEMK1, HNRNPDL, HSPH1, IGHM, IL21R,
KCNF1, LST1, MELK, MICALL1, NPAT, PCM1, PLCB3, PPAN, RFX5, SESN1, ST7
